LJP006 BT20 24H-lapatinib-10
Homo sapiens, Enrichr library LINCS L1000 Chem Pert

Set type: genes differentially expressed after treatment with a drug or compound
Resource: https://clue.io/

Up-regulated or higher (72):
AKR1B10, AKR1C3, AQP3, ARMCX6, BASP1, BCL6, CDH2, CES1, CFB, CLEC11A, CP, CSTA, CYP4B1, DAPK1, DDX17, DHCR24, DHRS2, ELF3, EMX2, EPB41L1, EPHX1, FDFT1, FOLR1, GATA6, GREB1,
HMGCS1, KLHDC2, LCN2, LOC100505650, ME1, MEIS1, MINDY1, MSRB1, MUC1, MVP, NCF4, NQO1, NRCAM, PDZK1IP1, PERP, PIR, PLCB1, PRKCD, RAB11FIP2, RAB31, RARRES1, RTN2, S100P, SCD, SCGB1D2,
SCGB2A1, SCNN1A, SEL1L3, SELENOP, SGK1, SLC15A2, SLPI, TMT1A, TNFAIP2, TNFSF10, TNFSF13, TNS1, TOB1, TPD52L1, TRIM38, TSC22D3, UCP2, VAV3, VTCN1, WFDC2, WNT5A, YPEL5

Down-regulated or lower (69):
PLS3, IGKV4-1, FHL1, LPL, TUBB2A, BZW2, IGHD, MCM7, S100A2, MAFF, SLC25A15, ARL4C, IGLV3-19, CAV1, FABP5, DUSP4, DLX2, SPRY2, SOX9, RAD23B, DKK3, IGLJ3, CAV2, NTRK2, ENO1,
GADD45A, MICAL2, MAP1B, ENOPH1, EIF5A, IER3, LIF, CCND1, HBEGF, MMP12, DLC1, GREM1, SLC5A6, SFTPA2, MRTO4, MYBL2, CXCL14, IGL, G0S2, FABP4, SPRED2, SPHK1, IGHM, GEM, ASCL1,
TPSAB1, GAL, AEBP1, HMGA1, AQP1, CCT2, AREG, CCN1, CD44, TPM1, CTNNAL1, IL13RA2, IGKV1-5, TLCD3A, SERPINB5, FOSL1, FSCN1, KRT6B, EFEMP1
